Organism: Homo sapiens
Source: Enrichr library LINCS L1000 Chem Pert
Set type: genes differentially expressed after treatment with a drug or compound
Resource: https://clue.io/

Up-regulated or higher (29):
COLGALT2, PTMA, CEP76, ASRGL1, GRN, DUSP7, CDC40, HLTF, DCAF10, CACYBP, CPD, ADRA1A, IGF1R, PRPF18, AHNAK, PLCE1, CCND2, AASS, ADH5, ABCB6, ATP11B, MSX1, CCND1, AHR, LILRB3,
LMO4, DNAI2, IFT122, CCDC144A

Down-regulated or lower (30):
ACSBG1, ADAMTS7, ADCY2, AKR1C1, ALMS1, ANK2, AOAH, AP3S2, B9D2, BABAM2, CELSR3, CHD7, CLDN7, CNPY2, COCH, DHRS2, GCAT, GULP1, ID4, IDH2, KCNJ5, LPGAT1, NFATC4, PPFIBP2, PPIA,
PPWD1, RAI14, RFC5, RRN3, SPEN

Gene set: CPC001 PC3 24H-pdgf receptor tyrosine kinase inhibitor i-10.0
